ARL11
Homo sapiens, CM4AI KOLF21J CRISPRi Gene Perturbation Atlas, Harmonizome

Up-regulated genes (281):
AKR7A3, MSC, PLA2G1B, RPS12, TSR3, CRH, ABHD13, STPG3, RBBP6, HLA-DMB, LHFPL3, FCGR2A, PDYN, DVL3, IRX5, ARRB2, NDNF, GPRC6A, ERFE, RPL32, HLF, MYL10, PROKR1, MS4A6E, ADRA1D,
PEAK3, PCDHA4, GBP4, TTLL2, UBE2U, PGAM2, PRCP, RBM24, MYBPHL, CHST5, PRTN3, GPR12, BFSP2, GPX1, LCN12, SPMIP5, ST6GALNAC4, TRPC5OS, C11orf87, SLC25A5, SGCB, RNF113B, C1QL2, IL17B, UCP1,
MUC22, MOB1B, RRAGD, DDN, PIWIL3, LOC114841035, EBF2, JPH3, SLC17A6, ANKRD63, TPRX1, SIGLEC15, PRDM7, PKD1L1, HOXD3, MAB21L2, GABRA4, TXNIP, PCDHA1, PIWIL1, IZUMO1, NAT16, ATG4A, CD5, CATSPER4,
USP26, ADAMDEC1, SLC39A5, PLA2G4E, STARD5, ADD3, CARD6, BTF3, RHCG, HLA-DPA1, MSMP, CD96, LRMDA, PABPC1, LOXL4, OR2AG1, NMRK2, C17orf100, ADAT3, TEX26, COPG2, PRSS38, F2R, CPA5, CEP85L,
UBA7, FMO1, SPEGNB, COL9A2, CD300A, LLGL2, OR2AG2, CDH13, LRRC66, CBLN2, SPX, CGB7, ARPC4, MAGEB3, EEF1D, SNX21, CEACAM5, OR8A1, C1QL3, CPZ, PTH, STK31, OR2AT4, CACNG3, P2RX2,
NDST1, SCN10A, TSGA13, SLC35G5, PTPN20, SOAT2, SLX1B, RPL29, TRAF3IP3, ACR, RCN2, NPM1, LY96, MYF6, SLC22A25, C1GALT1, TNNI1, CSTL1, NSUN4, SLC2A11, SPRR2A, GET4, TOP3A, CLEC4C, ADAD2,
PLGLB1, H3-3A, C18orf63, SCGB3A1, EXOC1, CFAP47, JOSD2, FZD9, PDE1B, FBP2, OAZ3, CYP27B1, LIX1, OAS3, HNF1B, TEX12, POF1B, SAXO4, SCGB1A1, SH3PXD2A, AADAT, EML3, ACTG1, SGCA, LY86,
CHRFAM7A, SLC22A9, CNTN1, KRT80, RPL27A, GPRC5A, CACNG1, CGB3, BMP2, POU5F1B, PROP1, DGAT2L6, C2orf78, BICC1, CLEC4D, MEDAG, FASTKD3, MYL7, PCDHGB2, EMP1, MRPL53, PADI3, GSTM5, TAS2R43, CSF1R,
PCDHA7, CIBAR2, TCP11L1, FNDC5, ABL2, CTRB1, ASCL1, CXCL2, UBE2L6, PRB1, UGT2B4, MAG, GABRA2, TEX38, NSDHL, SH3BGRL3, C1orf105, GRHL3, ZNF410, CABS1, MYO1A, SNAP25, EPN3, CFC1, CD226,
COL7A1, POSTN, FIGN, TMEM121, AMIGO3, IRF8, ZNF99, SERPINB5, OR2F1, TEKTL1, S100A5, TNFSF13, ANKRD40CL, NOXA1, CACNB4, INHBC, SCRG1, KLHL1, MLN, RAX, FBP1, CNGB1, CA3, CLCNKB, BSX,
NSG2, SLC30A6, F2RL3, PLAAT4, CH25H, ENY2, SYCP1, ELAPOR1, FAM187B, SDSL, KCNT1, DYNC2I2, CTSS, VIL1, OMA1, ARHGEF15, TUBGCP5, CPTP, ARHGAP17, DYDC1, BRINP2, NXNL1, UBXN1, ZNRF2, CRABP1,
PABPC1L2B, ATOH7, GJB4, CPHXL, ZNF396, CEACAM8
